CPC001 PC3 24H-geldanamycin-10.0
Homo sapiens, Enrichr library LINCS L1000 Chem Pert

Set type: genes differentially expressed after treatment with a drug or compound
Resource: https://clue.io/

Up-regulated or higher (87):
- UTP25 (UTP25 small subunit processome component)
- DSG2 (desmoglein 2)
- BLNK (B cell linker)
- CENPC (centromere protein C)
- ARHGAP25 (Rho GTPase activating protein 25)
- KIF15 (kinesin family member 15)
- LIMCH1 (LIM and calponin homology domains 1)
- COPS8 (COP9 signalosome subunit 8)
- DICER1 (dicer 1, ribonuclease III)
- SPRED2 (sprouty related EVH1 domain containing 2)
- NAXD (NAD(P)HX dehydratase)
- CNTN1 (contactin 1)
- IGHM (immunoglobulin heavy constant mu)
- STIMATE (STIM activating enhancer)
- POP4 (POP4 ribonuclease P/MRP subunit)
- CORIN (corin, serine peptidase)
- FAH (fumarylacetoacetate hydrolase)
- FNBP1 (formin binding protein 1)
- CHD5 (chromodomain helicase DNA binding protein 5)
- ASPHD1 (aspartate beta-hydroxylase domain containing 1)
- ALPG (alkaline phosphatase, germ cell)
- AMOT (angiomotin)
- ATP2A3 (ATPase sarcoplasmic/endoplasmic reticulum Ca2+ transporting 3)
- GDPD5 (glycerophosphodiester phosphodiesterase domain containing 5)
- FZR1 (fizzy and cell division cycle 20 related 1)
- RITA1 (RBPJ interacting and tubulin associated 1)
- ATG4B (autophagy related 4B cysteine peptidase)
- RBM48 (RNA binding motif protein 48)
- HFE (homeostatic iron regulator)
- ASMT (acetylserotonin O-methyltransferase)
- COPS7A (COP9 signalosome subunit 7A)
- CASP6 (caspase 6)
- RRAGA (Ras related GTP binding A)
- DPM2 (dolichyl-phosphate mannosyltransferase subunit 2, regulatory)
- EDNRA (endothelin receptor type A)
- FUBP1 (far upstream element binding protein 1)
- C1QB (complement C1q B chain)
- MFNG (MFNG O-fucosylpeptide 3-beta-N-acetylglucosaminyltransferase)
- HSP90B1 (heat shock protein 90 beta family member 1)
- MYLK (myosin light chain kinase)
- CCL25 (C-C motif chemokine ligand 25)
- HBB (hemoglobin subunit beta)
- MAU2 (MAU2 sister chromatid cohesion factor)
- CUL4B (cullin 4B)
- PRLR (prolactin receptor)
- DMTF1 (cyclin D binding myb like transcription factor 1)
- ZC3H7B (zinc finger CCCH-type containing 7B)
- EML3 (EMAP like 3)
- AQP8 (aquaporin 8)
- CRYZ (crystallin zeta)
- CASP10 (caspase 10)
- DNAJB4 (DnaJ heat shock protein family (Hsp40) member B4)
- AAK1 (AP2 associated kinase 1)
- BRD3OS (BRD3 opposite strand)
- CRELD2 (CRELD disulfide isomerase 2)
- RARB (retinoic acid receptor beta)
- HNRNPD (heterogeneous nuclear ribonucleoprotein D)
- RPA2 (replication protein A2)
- PHGDH (phosphoglycerate dehydrogenase)
- RGS2 (regulator of G protein signaling 2)
- UBE2L6 (ubiquitin conjugating enzyme E2 L6)
- PKP3 (plakophilin 3)
- MARS1 (methionyl-tRNA synthetase 1)
- EPOR (erythropoietin receptor)
- BLOC1S1 (biogenesis of lysosomal organelles complex 1 subunit 1)
- ADH5 (alcohol dehydrogenase 5 (class III), chi polypeptide)
- SLC25A16 (solute carrier family 25 member 16)
- MCM3 (minichromosome maintenance complex component 3)
- ASIC2 (acid sensing ion channel subunit 2)
- CACNA1D (calcium voltage-gated channel subunit alpha1 D)
- CAPN1 (calpain 1)
- APPBP2 (amyloid beta precursor protein binding protein 2)
- RPN1 (ribophorin I)
- ZNF586 (zinc finger protein 586)
- GGCX (gamma-glutamyl carboxylase)
- NREP (neuronal regeneration related protein)
- LOXL1 (lysyl oxidase like 1)
- MAP2K5 (mitogen-activated protein kinase kinase 5)
- PWP1 (PWP1 homolog, endonuclein)
- CUL9 (cullin 9)
- CFH (complement factor H)
- JPT2 (Jupiter microtubule associated homolog 2)
- GAPDH (glyceraldehyde-3-phosphate dehydrogenase)
- HESX1 (HESX homeobox 1)
- BSPRY (B-box and SPRY domain containing)
- ADD3 (adducin 3)
- FASTKD1 (FASTK mitochondrial RNA regulator 1)

Down-regulated or lower (114):
- PTPRC (protein tyrosine phosphatase receptor type C)
- PROS1 (protein S)
- KLC2 (kinesin light chain 2)
- ADAM20 (ADAM metallopeptidase domain 20)
- FOLH1 (folate hydrolase 1)
- GRN (granulin precursor)
- CARD10 (caspase recruitment domain family member 10)
- DDOST (dolichyl-diphosphooligosaccharide--protein glycosyltransferase non-catalytic subunit)
- CEP85 (centrosomal protein 85)
- LHX2 (LIM homeobox 2)
- BAZ2A (bromodomain adjacent to zinc finger domain 2A)
- BCL6 (BCL6 transcription repressor)
- COX5B (cytochrome c oxidase subunit 5B)
- NENF (neudesin neurotrophic factor)
- RAB4A (RAB4A, member RAS oncogene family)
- HFE (homeostatic iron regulator)
- CHRNA3 (cholinergic receptor nicotinic alpha 3 subunit)
- GPX7 (glutathione peroxidase 7)
- EIF4EBP1 (eukaryotic translation initiation factor 4E binding protein 1)
- ARHGAP28 (Rho GTPase activating protein 28)
- HNRNPH3 (heterogeneous nuclear ribonucleoprotein H3)
- NRF1 (nuclear respiratory factor 1)
- ALDH3A1 (aldehyde dehydrogenase 3 family member A1)
- FAM149B1 (family with sequence similarity 149 member B1)
- AMD1 (adenosylmethionine decarboxylase 1)
- ZNF862 (zinc finger protein 862)
- KAZN (kazrin, periplakin interacting protein)
- IL1B (interleukin 1 beta)
- CEP97 (centrosomal protein 97)
- BICC1 (BicC family RNA binding protein 1)
- COLGALT2 (collagen beta(1-O)galactosyltransferase 2)
- SNHG20 (small nucleolar RNA host gene 20)
- SYTL2 (synaptotagmin like 2)
- KIF14 (kinesin family member 14)
- NRAS (NRAS proto-oncogene, GTPase)
- LDHC (lactate dehydrogenase C)
- ARL1 (ARF like GTPase 1)
- KXD1 (KxDL motif containing 1)
- ATF1 (activating transcription factor 1)
- CDKL3 (cyclin dependent kinase like 3)
- CDC42EP3 (CDC42 effector protein 3)
- NUBP2 (NUBP iron-sulfur cluster assembly factor 2, cytosolic)
- AKAP8L (A-kinase anchoring protein 8 like)
- CCNB2 (cyclin B2)
- SACK1E (scaffolding CK1 anchoring protein E)
- ADRB3 (adrenoceptor beta 3)
- SIRT3 (sirtuin 3)
- USP7 (ubiquitin specific peptidase 7)
- SH3BP5 (SH3 domain binding protein 5)
- GAS7 (growth arrest specific 7)
- GIP (gastric inhibitory polypeptide)
- CYP51A1 (cytochrome P450 family 51 subfamily A member 1)
- H2AC4 (H2A clustered histone 4)
- TGFBR2 (transforming growth factor beta receptor 2)
- PSMG1 (proteasome assembly chaperone 1)
- CACNG2 (calcium voltage-gated channel auxiliary subunit gamma 2)
- CALD1 (caldesmon 1)
- RPL10L (ribosomal protein L10 like)
- DLEC1 (DLEC1 cilia and flagella associated protein)
- TRIB1 (tribbles pseudokinase 1)
- TRAM2 (translocation associated membrane protein 2)
- ALOX12B (arachidonate 12-lipoxygenase, 12R type)
- CNOT4 (CCR4-NOT transcription complex subunit 4)
- GADD45B (growth arrest and DNA damage inducible beta)
- IKBKE (inhibitor of nuclear factor kappa B kinase subunit epsilon)
- KIF18B (kinesin family member 18B)
- CDC16 (cell division cycle 16)
- TM9SF1 (transmembrane 9 superfamily member 1)
- ARAP3 (ArfGAP with RhoGAP domain, ankyrin repeat and PH domain 3)
- CHRNA4 (cholinergic receptor nicotinic alpha 4 subunit)
- BAHCC1 (BAH domain and coiled-coil containing 1)
- H2AC6 (H2A clustered histone 6)
- ECPAS (Ecm29 proteasome adaptor and scaffold)
- ALOX12 (arachidonate 12-lipoxygenase, 12S type)
- AXIN1 (axin 1)
- EXOG (exo/endonuclease G)
- EED (embryonic ectoderm development)
- TANK (TRAF family member associated NFKB activator)
- HEBP1 (heme binding protein 1)
- GABRG2 (gamma-aminobutyric acid type A receptor subunit gamma2)
- CDHR5 (cadherin related family member 5)
- ASTN1 (astrotactin 1)
- BTG2 (BTG anti-proliferation factor 2)
- GNA11 (G protein subunit alpha 11)
- ASNS (asparagine synthetase (glutamine-hydrolyzing))
- SLC19A4P (solute carrier family 19 member 4, pseudogene)
- ADGRA2 (adhesion G protein-coupled receptor A2)
- APOBEC3G (apolipoprotein B mRNA editing enzyme catalytic subunit 3G)
- ATP6V1D (ATPase H+ transporting V1 subunit D)
- USP22 (ubiquitin specific peptidase 22)
- BBS4 (Bardet-Biedl syndrome 4)
- NT5DC2 (5'-nucleotidase domain containing 2)
- WASHC4 (WASH complex subunit 4)
- GINS3 (GINS complex subunit 3)
- EPS8L2 (EPS8 signaling adaptor L2)
- ITGA2B (integrin subunit alpha 2b)
- DCAKD (dephospho-CoA kinase domain containing)
- ATXN2L (ataxin 2 like)
- GUCY1A2 (guanylate cyclase 1 soluble subunit alpha 2)
- CARMIL1 (capping protein regulator and myosin 1 linker 1)
- CHN2 (chimerin 2)
- ATP6V0A1 (ATPase H+ transporting V0 subunit a1)
- ADGRE3 (adhesion G protein-coupled receptor E3)
- NR1H2 (nuclear receptor subfamily 1 group H member 2)
- HS3ST3A1 (heparan sulfate-glucosamine 3-sulfotransferase 3A1)
- BTC (betacellulin)
- ANO10 (anoctamin 10)
- CASK (calcium/calmodulin dependent serine protein kinase)
- MBTPS1 (membrane bound transcription factor peptidase, site 1)
- GPR65 (G protein-coupled receptor 65)
- RUVBL1 (RuvB like AAA ATPase 1)
- CELF2 (CUGBP Elav-like family member 2)
- SPAG7 (sperm associated antigen 7)
- C7 (complement C7)
